# Drospirenone_SW 1088

Organism: Homo sapiens
Source: Harmonizome dataset Tahoe Therapeutics Tahoe 100M Perturbation Atlas
Set type: drug perturbation
Association: gene-drug perturbation associations by differential expression of gene following drug perturbation
Measurement: gene expression by RNA-seq

Drospirenone perturbation in SW 1088 cell line (Tahoe Therapeutics)

Increased expression (100):
COL6A3 MYH9 FTH1 LOC112694756 HLA-B TNIP1 EEF2 SDC4 NAMPT ITGA5 ARRDC3 SOD2 BHLHE40 HOOK2 VEGFA ANXA2 FAM13A P4HA2 PLEC B2M SRRM2 MT2A ELL2 ITGA3 BACE2
EIF1 HILPDA FLNA LGALS1 SPAG9 MAP4K4 NFKBIZ GFPT1 APP RPL3 RTN4 STC1 RNF145 NUMA1 PLAUR SF3B1 YTHDC1 NIBAN2 UGCG MED15 PDPK1 SLC6A6 TLN1 COL7A1 ITPR3
PGK1 OS9 IGFBP3 SMTN PMM2 ITGAV ERRFI1 COL4A1 HYOU1 SEPTIN9 MT1X HLA-C NDRG1 FOSL1 SERPINE1 ANXA5 RARS1 TMSB4X SETD5 HDLBP HIVEP2 DKK3 ADM NEDD4L P4HB
APOL2 SPTBN1 S100A6 DDIT4 ANKRD36 SFTPA2 SKIC3 MSN CALR CD59 SHB TNRC6A GOLGA3 MORF4L2 JAG1 MARCHF6 SLC2A1 CYLD YWHAG B4GALT5 HSPA9 LAMC1 HPCAL1 COLEC11 PTTG1IP

Decreased expression (100):
TIMP3, TGFBI, GBE1, COL1A1, TMEM158, PSD3, CXCL8, CDH13, VIM, SEMA5A, EXT1, SERPINE2, RAI14, TFPI, ITGA2, POTEF, TPT1, VCL, DPYD, DST, TNS3, HSP90AA1, COL1A2, ZSWIM6, MKLN1,
HSPA5, SPARC, KAZN, EGFR, VEGFC, EXOC4, GAPDH, RASAL2, AGAP1, GLIS3, MAP4, ENO1, ROBO1, CCND1, ACTG1, EFNA5, DNAH11, SEMA3A, CDK13, F3, ERC2, NAV1, RAD51B, SBF2, SEC24A,
ASCC3, WSB1, HMGA2, KMT2C, UACA, SEPTIN7, TANC2, YWHAB, ZMYND8, ARPC2, ATXN1, PTPRK, CYP1B1, GRIK5, CDK6, PRKCA, AKT3, COL6A1, LIMS1, WNT5A, GNAS, PLOD2, TPM4, NABP1, THBS1,
LOX, CALD1, GCC2, COL3A1, IL6, PRSS23, ATRX, MBD5, ANKRD17, PDIA3, NALF1, JMJD1C, SDK1, SMYD3, LARP1, CDC42BPA, CALM1, AKAP9, LPP, FHIT, BPTF, BIRC6, NUCKS1, PTPRF, EIF5B
